# CPC006 HCC515 24H-4-demethoxydaunorubicin hydrochloride (65)-0.08

Organism: Homo sapiens
Source: Enrichr library LINCS L1000 Chem Pert
Set type: genes differentially expressed after treatment with a drug or compound
Resource: https://clue.io/

Up-regulated or higher (102):
- NOX4 (NADPH oxidase 4)
- ITGA6 (integrin subunit alpha 6)
- ASF1B (anti-silencing function 1B histone chaperone)
- ARIH2 (ariadne RBR E3 ubiquitin protein ligase 2)
- MAP2K5 (mitogen-activated protein kinase kinase 5)
- CDC14B (cell division cycle 14B)
- CAPN10 (calpain 10)
- AMDHD2 (amidohydrolase domain containing 2)
- KCNF1 (potassium voltage-gated channel modifier subfamily F member 1)
- RNF167 (ring finger protein 167)
- OSGIN1 (oxidative stress induced growth inhibitor 1)
- CA14 (carbonic anhydrase 14)
- APOE (apolipoprotein E)
- DNASE1L1 (deoxyribonuclease 1 like 1)
- ATPAF2 (ATP synthase mitochondrial F1 complex assembly factor 2)
- CCDC59 (coiled-coil domain containing 59)
- CALU (calumenin)
- FRY (FRY microtubule binding protein)
- ARF3 (ARF GTPase 3)
- UBQLN2 (ubiquilin 2)
- EDA (ectodysplasin A)
- PWP1 (PWP1 homolog, endonuclein)
- BAP1 (BRCA1 associated deubiquitinase 1)
- EPB41L2 (erythrocyte membrane protein band 4.1 like 2)
- G3BP1 (G3BP stress granule assembly factor 1)
- ENPP1 (ectonucleotide pyrophosphatase/phosphodiesterase 1)
- ELAC2 (elaC ribonuclease Z 2)
- MVB12B (multivesicular body subunit 12B)
- GZMA (granzyme A)
- DNAAF2 (dynein axonemal assembly factor 2)
- CYP4A11 (cytochrome P450 family 4 subfamily A member 11)
- KXD1 (KxDL motif containing 1)
- FLAD1 (flavin adenine dinucleotide synthetase 1)
- CERS4 (ceramide synthase 4)
- ASXL2 (ASXL transcriptional regulator 2)
- CIAO3 (cytosolic iron-sulfur assembly component 3)
- AP2S1 (adaptor related protein complex 2 subunit sigma 1)
- PTPN21 (protein tyrosine phosphatase non-receptor type 21)
- MPC2 (mitochondrial pyruvate carrier 2)
- CDC20 (cell division cycle 20)
- HOMER2 (homer scaffold protein 2)
- CREB3L1 (cAMP responsive element binding protein 3 like 1)
- CCL25 (C-C motif chemokine ligand 25)
- PRCP (prolylcarboxypeptidase)
- GNAL (G protein subunit alpha L)
- CLN8 (CLN8 transmembrane ER and ERGIC protein)
- NPM1 (nucleophosmin 1)
- SORBS3 (sorbin and SH3 domain containing 3)
- SYK (spleen associated tyrosine kinase)
- DSN1 (DSN1 component of MIS12 kinetochore complex)
- ZMIZ1 (zinc finger MIZ-type containing 1)
- CCDC6 (coiled-coil domain containing 6)
- CASP10 (caspase 10)
- OXLD1 (oxidoreductase like domain containing 1)
- PAIP1 (poly(A) binding protein interacting protein 1)
- ANXA7 (annexin A7)
- ADCYAP1 (adenylate cyclase activating polypeptide 1)
- CTRL (chymotrypsin like)
- GALNS (galactosamine (N-acetyl)-6-sulfatase)
- RFC2 (replication factor C subunit 2)
- ANXA11 (annexin A11)
- HNF4G (hepatocyte nuclear factor 4 gamma)
- CENPF (centromere protein F)
- ITPR1 (inositol 1,4,5-trisphosphate receptor type 1)
- RAB3GAP2 (RAB3 GTPase activating non-catalytic protein subunit 2)
- ATAD3A (ATPase family AAA domain containing 3A)
- VAMP2 (vesicle associated membrane protein 2)
- ATP2C1 (ATPase secretory pathway Ca2+ transporting 1)
- TBC1D31 (TBC1 domain family member 31)
- GPC1 (glypican 1)
- ATG9A (autophagy related 9A)
- LAMB1 (laminin subunit beta 1)
- GOLGA2 (golgin A2)
- JPT2 (Jupiter microtubule associated homolog 2)
- HSPB1 (heat shock protein family B (small) member 1)
- FGF6 (fibroblast growth factor 6)
- CEP164 (centrosomal protein 164)
- CYP39A1 (cytochrome P450 family 39 subfamily A member 1)
- GNPDA1 (glucosamine-6-phosphate deaminase 1)
- DDAH2 (DDAH family member 2, ADMA-independent)
- PCK2 (phosphoenolpyruvate carboxykinase 2, mitochondrial)
- C11orf71 (chromosome 11 open reading frame 71)
- ARG2 (arginase 2)
- LYRM9 (LYR motif containing 9)
- ABLIM1 (actin binding LIM protein 1)
- CHD8 (chromodomain helicase DNA binding protein 8)
- PPP1R17 (protein phosphatase 1 regulatory subunit 17)
- SEC13 (SEC13 homolog, nuclear pore and COPII component)
- COL6A1 (collagen type VI alpha 1 chain)
- CDK11A (cyclin dependent kinase 11A)
- ANKRD10 (ankyrin repeat domain 10)
- GABRA4 (gamma-aminobutyric acid type A receptor subunit alpha4)
- CENPS (centromere protein S)
- ELF5 (E74 like ETS transcription factor 5)
- PRKAR2A (protein kinase cAMP-dependent type II regulatory subunit alpha)
- EGF (epidermal growth factor)
- GPR107 (G protein-coupled receptor 107)
- UTP14A (UTP14A small subunit processome component)
- AASS (aminoadipate-semialdehyde synthase)
- REG1CP (regenerating family member 1 gamma, pseudogene)
- ANGPTL2 (angiopoietin like 2)
- AGK (acylglycerol kinase)

Down-regulated or lower (100):
ABHD2, ABHD4, ABHD6, ACTL7A, ADCY9, ADRA1A, AFF1, AGRN, AKAP13, AKTIP, ALG12, ALOX5, ARFGEF1, ATP8B2, AURKA, AVEN, BLNK, BLOC1S1, BMAL1, CAPZA1, CASC3, CASP1, CDK10, CDKN2D, CEP135,
CFAP298, CFAP410, CHD3, COL4A3, COPB2, COPE, CREM, CRY2, CTNNA1, DAPK1, DHRS2, DNAH3, DSP, DYNC1LI2, ECEL1, ELK4, EPAS1, ERAL1, FAM50A, FBXO11, FLAD1, FRMPD4, GALK2, GDI2, GJB5,
GSTM1, GTF3A, H2BC8, HBS1L, HESX1, HSPH1, IDS, IDUA, IGFBP1, IGHM, IL17RC, IL27RA, INVS, ITSN1, KAZALD1, KDM4C, KPLCE, MAPKAPK5-AS1, MELK, MMP1, NAV2, NEU2, NOLC1, NPRL3, NR0B1,
NR0B2, NR2F6, OSER1, OXCT1, PLXNA1, PNLIPRP2, PPIG, PRR16, PSG3, RARB, RASGRF1, RETREG2, RNF34, RPL18, SGF29, SIKE1, SLC29A1, SLC3A2, SOD2, SPINK2, SRC, SSTR3, THRA, VCAN, ZSWIM1
